Organism: Homo sapiens
Source: Harmonizome dataset Tahoe Therapeutics Tahoe 100M Perturbation Atlas
Set type: drug perturbation
Association: gene-drug perturbation associations by differential expression of gene following drug perturbation
Measurement: gene expression by RNA-seq

Increased expression (100):
- CXCL8 (C-X-C motif chemokine ligand 8)
- ASPH (aspartate beta-hydroxylase)
- NAMPT (nicotinamide phosphoribosyltransferase)
- TXNRD1 (thioredoxin reductase 1)
- NRP2 (neuropilin 2)
- SERPINE1 (serpin family E member 1)
- CD44 (CD44 molecule (IN blood group))
- SPTBN1 (spectrin beta, non-erythrocytic 1)
- YWHAZ (tyrosine 3-monooxygenase/tryptophan 5-monooxygenase activation protein zeta)
- GLS2 (glutaminase 2)
- CCL2 (C-C motif chemokine ligand 2)
- RPS2 (ribosomal protein S2)
- GPC6 (glypican 6)
- MDM2 (MDM2 proto-oncogene)
- EEF2 (eukaryotic translation elongation factor 2)
- PABPC1 (poly(A) binding protein cytoplasmic 1)
- MYH9 (myosin heavy chain 9)
- ICAM1 (intercellular adhesion molecule 1)
- ARL6IP1 (ARL6 interacting reticulophagy regulator 1)
- AKR1B1 (aldo-keto reductase family 1 member B)
- HSP90AB1 (heat shock protein 90 alpha family class B member 1)
- TRIO (trio Rho guanine nucleotide exchange factor)
- PLOD2 (procollagen-lysine,2-oxoglutarate 5-dioxygenase 2)
- GLIS3 (GLIS family zinc finger 3)
- FAT1 (FAT atypical cadherin 1)
- HNRNPA2B1 (heterogeneous nuclear ribonucleoprotein A2/B1)
- EXT1 (exostosin glycosyltransferase 1)
- HSPD1 (heat shock protein family D (Hsp60) member 1)
- NRIP1 (nuclear receptor interacting protein 1)
- VCAM1 (vascular cell adhesion molecule 1)
- PLK2 (polo like kinase 2)
- STAT1 (signal transducer and activator of transcription 1)
- LDHA (lactate dehydrogenase A)
- TOP2A (DNA topoisomerase II alpha)
- TGFB2 (transforming growth factor beta 2)
- FNDC3B (fibronectin type III domain containing 3B)
- HSPA5 (heat shock protein family A (Hsp70) member 5)
- FLNA (filamin A)
- ITGB1 (integrin subunit beta 1)
- NFIB (nuclear factor I B)
- RNF213 (ring finger protein 213)
- PTPRJ (protein tyrosine phosphatase receptor type J)
- RIPK2 (receptor interacting serine/threonine kinase 2)
- CSF1 (colony stimulating factor 1)
- SMAD3 (SMAD family member 3)
- SET (SET nuclear proto-oncogene)
- SLC7A11 (solute carrier family 7 member 11)
- NAP1L1 (nucleosome assembly protein 1 like 1)
- ANKRD33B (ankyrin repeat domain 33B)
- ATP1B1 (ATPase Na+/K+ transporting subunit beta 1)
- FTH1 (ferritin heavy chain 1)
- DST (dystonin)
- VCAN (versican)
- ETV6 (ETS variant transcription factor 6)
- KLF7 (KLF transcription factor 7)
- CRIM1 (cysteine rich transmembrane BMP regulator 1)
- DDIT4 (DNA damage inducible transcript 4)
- PRKDC (protein kinase, DNA-activated, catalytic subunit)
- NFE2L1 (NFE2 like bZIP transcription factor 1)
- KYNU (kynureninase)
- ANLN (anillin, actin binding protein)
- RAI14 (retinoic acid induced 14)
- BHLHE40 (basic helix-loop-helix family member e40)
- APP (amyloid beta precursor protein)
- TNFRSF10B (TNF receptor superfamily member 10b)
- MYOF (myoferlin)
- BIRC3 (baculoviral IAP repeat containing 3)
- HMGB2 (high mobility group box 2)
- CXCL2 (C-X-C motif chemokine ligand 2)
- SLC39A14 (solute carrier family 39 member 14)
- TGFBI (transforming growth factor beta induced)
- ABCA1 (ATP binding cassette subfamily A member 1)
- ANXA1 (annexin A1)
- ABTB2 (ankyrin repeat and BTB domain containing 2)
- RIGI (RNA sensor RIG-I)
- HSP90AA1 (heat shock protein 90 alpha family class A member 1)
- TFPI (tissue factor pathway inhibitor)
- P3H2 (prolyl 3-hydroxylase 2)
- SLTM (SAFB like transcription modulator)
- TUSC3 (tumor suppressor candidate 3)
- NPM1 (nucleophosmin 1)
- ARRDC3 (arrestin domain containing 3)
- RACK1 (receptor for activated C kinase 1)
- MBNL2 (muscleblind like splicing regulator 2)
- NCKAP1 (NCK associated protein 1)
- PALM2AKAP2 (PALM2 and AKAP2 fusion)
- RPS4X (ribosomal protein S4 X-linked)
- MKI67 (marker of proliferation Ki-67)
- CREB3L2 (cAMP responsive element binding protein 3 like 2)
- ERBIN (erbb2 interacting protein)
- TNS3 (tensin 3)
- ATXN10 (ataxin 10)
- GBE1 (1,4-alpha-glucan branching enzyme 1)
- JAK1 (Janus kinase 1)
- HUWE1 (HECT, UBA and WWE domain containing E3 ubiquitin protein ligase 1)
- ANXA2 (annexin A2)
- TGFA (transforming growth factor alpha)
- DCBLD2 (discoidin, CUB and LCCL domain containing 2)
- KTN1 (kinectin 1)
- TKT (transketolase)

Decreased expression (100):
- IGFBP3 (insulin like growth factor binding protein 3)
- SPARC (secreted protein acidic and cysteine rich)
- TMSB10 (thymosin beta 10)
- SCD (stearoyl-CoA desaturase)
- ZCCHC7 (zinc finger CCHC-type containing 7)
- RABGEF1 (RAB guanine nucleotide exchange factor 1)
- ZFP36L1 (ZFP36 like 1 zinc finger CCCH-type)
- APOL1 (apolipoprotein L1)
- CTSD (cathepsin D)
- RPS6 (ribosomal protein S6)
- B2M (beta-2-microglobulin)
- PLIN2 (perilipin 2)
- ARL4C (ARF like GTPase 4C)
- FRMD4A (FERM domain containing 4A)
- FRMD5 (FERM domain containing 5)
- UBC (ubiquitin C)
- P4HB (prolyl 4-hydroxylase subunit beta)
- TPT1 (tumor protein, translationally-controlled 1)
- GAPDH (glyceraldehyde-3-phosphate dehydrogenase)
- HLA-B (major histocompatibility complex, class I, B)
- SCFD2 (sec1 family domain containing 2)
- CUX1 (cut like homeobox 1)
- CHCHD2 (coiled-coil-helix-coiled-coil-helix domain containing 2)
- HSPB1 (heat shock protein family B (small) member 1)
- NDRG1 (N-myc downstream regulated 1)
- PPIB (peptidylprolyl isomerase B)
- TFPI2 (tissue factor pathway inhibitor 2)
- HM13 (histocompatibility minor 13)
- CKAP4 (cytoskeleton associated protein 4)
- S100A6 (S100 calcium binding protein A6)
- RPS21 (ribosomal protein S21)
- LY6E (lymphocyte antigen 6 family member E)
- IFI27 (interferon alpha inducible protein 27)
- HERC4 (HECT and RLD domain containing E3 ubiquitin protein ligase 4)
- IFITM3 (interferon induced transmembrane protein 3)
- ZC3HAV1 (zinc finger CCCH-type containing, antiviral 1)
- PRKCA (protein kinase C alpha)
- ADM (adrenomedullin)
- CP (ceruloplasmin)
- TIMP2 (TIMP metallopeptidase inhibitor 2)
- RPS6KC1 (ribosomal protein S6 kinase C1)
- PPIG (peptidylprolyl isomerase G)
- GCC2 (GRIP and coiled-coil domain containing 2)
- AKAP9 (A-kinase anchoring protein 9)
- TMED9 (transmembrane p24 trafficking protein 9)
- BLZF1 (basic leucine zipper nuclear factor 1)
- MRPS6 (mitochondrial ribosomal protein S6)
- SPDYA (speedy/RINGO cell cycle regulator family member A)
- RPS24 (ribosomal protein S24)
- HLA-C (major histocompatibility complex, class I, C)
- RPL35A (ribosomal protein L35a)
- KCNMA1 (potassium calcium-activated channel subfamily M alpha 1)
- SLC31A1 (solute carrier family 31 member 1)
- TTC3 (tetratricopeptide repeat domain 3)
- S100A9 (S100 calcium binding protein A9)
- CYBA (cytochrome b-245 alpha chain)
- BOD1L1 (biorientation of chromosomes in cell division 1 like 1)
- ADGRG1 (adhesion G protein-coupled receptor G1)
- NUCKS1 (nuclear casein kinase and cyclin dependent kinase substrate 1)
- HSP90B1 (heat shock protein 90 beta family member 1)
- HMGCS1 (3-hydroxy-3-methylglutaryl-CoA synthase 1)
- RPS13 (ribosomal protein S13)
- SQLE (squalene epoxidase)
- PTMA (prothymosin alpha)
- COG6 (component of oligomeric golgi complex 6)
- PRKRIP1 (PRKR interacting protein 1)
- CD63 (CD63 molecule)
- FTL (ferritin light chain)
- S100A11 (S100 calcium binding protein A11)
- ATP5F1B (ATP synthase F1 subunit beta)
- TUBA1B (tubulin alpha 1b)
- ITPR1 (inositol 1,4,5-trisphosphate receptor type 1)
- P4HA2 (prolyl 4-hydroxylase subunit alpha 2)
- GOSR1 (golgi SNAP receptor complex member 1)
- RPS15 (ribosomal protein S15)
- CLMP (CXADR like cell adhesion molecule)
- TPM1 (tropomyosin 1)
- SLC35E1 (solute carrier family 35 member E1)
- VEGFA (vascular endothelial growth factor A)
- RNASET2 (ribonuclease T2)
- TM4SF1 (transmembrane 4 L six family member 1)
- IFI6 (interferon alpha inducible protein 6)
- RPS11 (ribosomal protein S11)
- RPL12 (ribosomal protein L12)
- SPTY2D1 (SPT2 chromatin protein domain containing 1)
- NHERF1 (NHERF family PDZ scaffold protein 1)
- SERF2 (small EDRK-rich factor 2)
- RPS23 (ribosomal protein S23)
- S100A10 (S100 calcium binding protein A10)
- ACLY (ATP citrate lyase)
- RPL28 (ribosomal protein L28)
- HLA-A (major histocompatibility complex, class I, A)
- UBAP2 (ubiquitin associated protein 2)
- TOMM20 (translocase of outer mitochondrial membrane 20)
- NAV2 (neuron navigator 2)
- SLC5A3 (solute carrier family 5 member 3)
- RPS6KA2 (ribosomal protein S6 kinase A2)
- AHNAK (AHNAK nucleoprotein)
- VPS53 (VPS53 subunit of GARP complex)
- MYADM (myeloid associated differentiation marker)

Gene list: Pexidartinib (hydrochloride)_A498
Pexidartinib (hydrochloride) perturbation in A498 cell line (Tahoe Therapeutics)
